Organism: Mus musculus
Source: Enrichr library RNAseq Automatic GEO Signatures Mouse
Set type: genes differentially expressed between conditions of a GEO RNA-seq study

Up-regulated or higher (250):
Gm29284, Snd1, Lman1, Hoxb13, Pdxk, Ndufa9, Mrps2, Gm12070, Srp68, Erlin2, Mn1, Tifab, Uqcrq, P4ha1, Il3ra, Itga6, Gstt3, Tmem109, Hsd17b12, Lrrc59, Chid1, Lrpap1, Abcf2, Gm1110, Tspan4,
Decr2, Rassf4, Cux2, Tgfb1, Zbtb45, Pno1, Glb1, Gpnmb, Ran, Klhl41, Nhp2, Calr, Nup98, Cacna1f, F10, Pla2g15, Hoxb5, Slc35b1, Slc25a5, Mgl2, P2rx7, Myo18b, Mfsd12, Gsto1, Rab7b,
Ddost, Arhgef10l, Hs1bp3, Eef2k, Cpeb1, Paqr4, Akr1a1, Gcsh, Erp29, Sumf1, Fkbp1a, Crtap, Emc1, Suv39h1, Nomo1, Adam3, Cln6, Gm8730, Ccdc154, G6pc3, Rpl10, Nutf2, Hpse, Hyou1, Tpp1,
Tmbim1, Manf, Prpf19, Prdx4, Echs1, Eng, Slc36a1, Anks1, Lsm2, Nup37, Hoxb2, Hoxa1, Sdf2l1, Esr1, Nup210, Ahcy, Csf1r, Rpn2, Swi5, Ptma, Nlrp1a, Nrg2, Tmem97, Hoxa10, Dnajc10,
Cd163, Mmp19, Cttnbp2nl, Gnptab, Gm16181, Angptl2, Nans, Plpp2, Galk2, Selenoh, Ndufa12, Nrros, Lhpp, Mfsd1, Tnfsf12, Chchd1, Shisa2, Plpp5, F7, Rgs10, Mfge8, Atp5mc2, Kyat3, Tmt1a, Sec61b,
Plxnd1, RP24-560O24.2, Impdh2, Pigt, Prrc1, Bphl, Nxpe5, Tln2, Gm13456, Gusb, AC168977.1, Xxylt1, Fam234a, Sumf2, Vkorc1, Rapsn, Anapc11, Rpf2, Cdk4, BC064078, Sgip1, Timm50, Slc36a2, Tns4, Nme2,
Slc13a3, Pa2g4, Ufc1, Hpgd, Sord, Cyc1, Ak8, Rai14, Hadh, Srm, Ms4a6d, Slc43a2, Mfsd11, Slc4a8, M6pr, A930004D18Rik, Kcnq3, Ext1, Otulinl, Hsp90ab1, Vxn, Pomt1, Pebp1, Spats2, AC132444.5,
Tm9sf4, 9430069I07Rik, Mcfd2, Colgalt1, C1qbp, Zbed3, B3glct, Adarb2, Itgb5, Pld4, Gm9824, Aldh9a1, Apex1, Osbpl3, Gba1, Rasgrf2, Ruvbl2, Itga5, Tmem106a, Dennd1a, Slc39a6, Gm19680, Sult1c1, Vps13c, Fzd10,
2610318N02Rik, Hoxa7, Btd, Slc35c1, Pepd, Rnf43, Mrpl28, Ctsz, Slc35h1, Rasa4, Spaca9, Gm11249, Plod1, Nt5dc2, Saa3, Gna12, Mrpl12, Stom, Glmp, Qdpr, Manba, Plppr3, Mogs, Pdia6, Mydgf,
B4gat1, Prmt1, Slc49a4, Mt1, Snrpf, Ssr2, Sh2d1b1, Igf2bp3, Trap1, Rnh1, Pcyox1l, Cdkn1a, Sdhc, Ctc1, Ivns1abp, Uqcc2, Gstm4, Acy1, Man2b2, Acot7, Frmd4b, Tspan31, Prmt5, Mif, Amot

Down-regulated or lower (250):
Treml2, Ctla2a, Fzd6, Pip5k1b, Treml4, Gzmk, Rnf167, Pnisr, Nfkbid, Stat4, Arhgap25, Ighv14-4, Ear6, Atxn1, Ripor2, Itga2b, Cma1, Chst15, Iqsec1, Supt20, Lypd6b, Klra4, Satb1, Ptprc, Adam19,
Heca, Apol7e, Dennd3, Nrgn, Zrsr2-ps1, Cdkn1b, Gadd45a, Zfp354b, Tab3, Adgrl2, Icos, Gpr137b, S1pr4, Camk1d, Igkv8-18, Armcx2, Klrg1, Cd8b1, Tcp11l2, Frmd6, Ifitm10, Clnk, Bcl11a, Cd226, Zfp758,
Ube2h, Dop1b, Dapl1, Cd96, Cd24a, Btg2, Ldhd, Gm45062, Trp53inp1, Ttc39b, Gm43540, Itga2, Sh3bp5, Stk17b, Kmt2e, Atp1b2, Cd36, Kras, Gm16042, Hip1r, Hrh4, Cd300ld5, Arl5c, Slc67a2, Gprin3,
Rtl8b, Pir, Ugcg, Zfp949, Cecr2, Trim12a, Jak2, Ighe, Cytip, Khdrbs3, Cd300ld3, Zfp36l1, Klra9, Klra8, Tapt1, Rpgrip1, Il2ra, Samd9l, St3gal6, Itpr2, Btg1, Rigi, Dennd1b, Lats2, Pacs1,
Stap1, F2r, Tmtc2, Gzma, Tmem26, Csrp3, Tnrc6b, Gpcpd1, Nxpe4, Sgms1, Kdm5b, Lef1, Serpinb6b, Gm10521, Tpsb2, Picalm, Nedd9, Arid4b, Baz2b, Pon3, Niban3, Arhgap4, Klra7, Xlr4b, St3gal5,
Klra1, Dcaf6, Vcam1, Pcmtd1, Ift70a1, Prkcb, Eya1, S1pr5, Spib, Slain1, Cfap119, Igkv5-37, Rsbn1l, Tspan13, Igkv8-34, Lrrk2, Slc28a2, Ccr3, Dtnb, Bcl7a, Tgfbr3, Cd7, Gabbr1, Zfp597, Cd3d,
Gm8848, Zmynd11, C1galt1, Nr4a1, Mcpt4, Ubxn2a, Nanos1, Miga1, Mmp14, Add1, Zdhhc18, Add3, Dapk2, Clk1, Vill, Klrd1, Gm17131, Card6, Irf4, Ids, Adgre4, Hs3st1, Rbbp9, Rnf144a, Samd3,
Klrb1a, Ighv10-3, Ak3, Bcl6, Tjp1, Trgc2, Cds2, Arhgap6, Ypel5, Retreg1, Kmo, Gm45038, Zeb1, Cmtr1, Trbc1, Xylt1, Tada2b, Rapgef6, Ccl5, Fam110c, Fyn, Manea, Tmem131l, Sirpb1c, Gm2163,
Klri2, Lysmd2, Ca1, Klhl4, Ublcp1, Mcpt8, Arfgef2, Gdi1, Kctd12b, Sirpb1a, Muc3a, Klre1, Gata3, Cd82, Cyp7b1, Stk10, Eml5, Lipo3, Optn, Dmtf1, As3mt, Eif2ak3, Ift70b, Ighv1-62-2, Map4k2,
Slc25a53, H2-T24, Dennd2d, Usp32, Apoe, Acap1, Prkca, Clec4a1, Carhsp1, Rassf2, Bltp1, Dock7, Nav1, Zfp488, Gm42927, Prkcq, Pacsin1, Kif21b, Rrm2b, Cyfip2, Vpreb3, Slc30a4, Septin1, Rtl8a, Trim5

Gene set: Cdk6 Direct Target Nup98-Fusion-Protein-Driven GSE134784 6
Study: GSE134784
